# LJP006 HS578T 3H-WZ-4-145-3.33

Organism: Homo sapiens
Source: Enrichr library LINCS L1000 Chem Pert
Set type: genes differentially expressed after treatment with a drug or compound
Resource: https://clue.io/

Up-regulated or higher (28):
- CD81 (CD81 molecule)
- CDKN1B (cyclin dependent kinase inhibitor 1B)
- CDKN1C (cyclin dependent kinase inhibitor 1C)
- CHPT1 (choline phosphotransferase 1)
- CLGN (calmegin)
- CPA3 (carboxypeptidase A3)
- CRISPLD2 (cysteine rich secretory protein LCCL domain containing 2)
- CXCL5 (C-X-C motif chemokine ligand 5)
- DDIT4 (DNA damage inducible transcript 4)
- HMOX1 (heme oxygenase 1)
- HOXC6 (homeobox C6)
- HSD17B11 (hydroxysteroid 17-beta dehydrogenase 11)
- ID2 (inhibitor of DNA binding 2)
- IFITM1 (interferon induced transmembrane protein 1)
- KBTBD11 (kelch repeat and BTB domain containing 11)
- MAPK13 (mitogen-activated protein kinase 13)
- PDZK1 (PDZ domain containing 1)
- PLBD1 (phospholipase B domain containing 1)
- QPRT (quinolinate phosphoribosyltransferase)
- RARRES2 (retinoic acid receptor responder 2)
- SF1 (splicing factor 1)
- SLC35A3 (solute carrier family 35 member A3)
- TCN1 (transcobalamin 1)
- TSC22D3 (TSC22 domain family member 3)
- TXNIP (thioredoxin interacting protein)
- VCAN (versican)
- WT1 (WT1 transcription factor)
- ZNF185 (zinc finger protein 185 with LIM domain)

Down-regulated or lower (34):
ANGPT1, ARL4C, ARNT2, BTG3, CADM1, CCL2, CD200, COQ8A, DKK1, DUSP6, EMP1, EPHA2, F11R, FGFR2, FOSL1, FRZB, GABRP, GASK1B, IER3, ITPR1, JUN, MAFF, MEF2C, MYC, NEDD9,
PHLDA1, PLA2G4A, PLEKHM1, RCAN2, RGS4, RTN1, SOX9, SPRED2, SPRY2
